Gene list: methotrexate-2041
Species: Homo sapiens
Database: Harmonizome dataset CMAP Signatures of Differentially Expressed Genes for Small Molecules
Set type: small molecule perturbation
Association: gene-small molecule associations by differential expression of gene following small molecule perturbation
Measurement: gene expression by microarray

Increased expression (100):
ZNF79 MVK EIF4E THTPA SAT1 CPOX AZI2 NQO1 BLZF1 TPD52 GLRX3 SERPINB2 DHFR RBM8A OS9 ALDH3B1 CHMP6 UGDH TNFAIP6 RTL10 ITM2B CBY1 IVNS1ABP ZNF226 SLC16A1
PRRG1 SKIC8 ATP11A ZNF133 RPS2 LAMP2 SDC2 PPP1R3D PAOX ELMO2 CR1 FRY SNAPC5 CTH PCIF1 URI1 HSF2 PLAA KANK1 APP SLC25A14 NAA80 MAGOHB SH2D2A KBTBD4
NAA50 PGF FAM114A2 TRABD CTTN SLC27A2 PPP1CB SMARCA2 RBMS1 PPP2R5C DHRS11 CYB5A DCPH1 VAC14 AP5Z1 CAST KLHL23 CTSS HGF SETD6 GCFC2 NUDT2 AP1G2 SEL1L3 TRIM68
TLN1 EID1 CLCC1 TUBGCP2 TLE2 SLC29A2 PMS2P3 NAA40 CLN5 HNRNPUL1 SLC4A2 FOS ZC4H2 RBBP5 CMC4 BMP2K PLS1 PPM1B TBC1D4 TWIST1 PRELID3B UNG SUMO1 TMED1 SRBD1

Decreased expression (99):
ABT1 ARG1 ARMC6 ARPC1A ASH1L ASPM ATAT1 ATF3 AURKB C9orf40 CCNB1 CCNB2 CCZ1 CDC20 CDCA3 CENPE CHRNB2 CHST4 COG7 COLGALT2 COX16 CRYBB2P1 CSTF3 DEPDC1 DKFZP586I1420
DLGAP5 EGLN2 ELP4 EMC9 FGF4 FOXM1 GPR21 H1-10 H1-2 H1-4 H4C3 HIVEP1 HMMR HSPA14 KIF11 KIF14 KIF20A KIFC1 KIZ LONRF3 MAPK10 MELK METTL4 MGRN1 MICALL2
MPDU1 MSL2 MTERF4 MTMR14 MTREX MUC3A NCAPD2 NCKAP1L NDC80 NECTIN2 NFKB1 NPPA PAN2 PLEKHM2 PLEKHO2 PLK1 PMEL PPP1R10 PPRC1 RAB3IL1 RGP1 RPL13P5 RPUSD2 RUFY2 SAP30L
SCN10A SKI SLC1A5 SLC39A1 SLC5A5 SMG9 SPAG5 SUV39H1 TAC3 TACC3 TBC1D31 TIAM2 TMPRSS6 TNKS2 TOP2A TPX2 TRPM2 TTC23 UBE2C UBE2S VILL WWC3 ZC3H4 ZNF804A
